Organism: Homo sapiens
Source: Enrichr library LINCS L1000 Chem Pert
Set type: genes differentially expressed after treatment with a drug or compound
Resource: https://clue.io/

Up-regulated or higher (108):
ABCE1, ABL1, ACKR4, ACTL7B, ACTL8, AK2, ALDH9A1, ALDOA, AMACR, AMOT, ANK1, AOX1, APEH, ARHGAP12, ARHGAP28, ARHGAP35, ASCL1, ASMT, ATP6V0E1, BATF, BEX4, BHLHE40, CA12, CACNA1D, CACYBP,
CASP10, CASP6, CBFA2T2, CBLL1, CCL8, CD55, CDC14A, CDC20, CDH3, CDK2, CDK2AP1, CFAP45, CHERP, CHMP2B, CHRDL1, CHRND, CIAPIN1, CIZ1, CLCNKB, CLEC1B, CLEC2B, CLN5, CLPX, CLTA, COL1A1,
CPNE1, CRADD, CRAT, CRISP3, CRK, CRYGB, CRYGC, CYP2R1, DIPK2B, DLGAP1, DLGAP4, DNAJC22, DNAJC9, DSG2, EEF1D, EFCAB11, EIF1AX, EIF3A, EP400, EPAS1, EPB41L2, FAM184A, GHR, GMNN, GNAI3,
GNB5, GNG5, GUCY1B2, HBS1L, HEXIM1, HMOX2, HSD17B2, HUS1, IDH2, ITGA4, ITGBL1, KIR3DX1, MAPKBP1, MSH6, NAXD, NOS3, NOTCH1, PHKB, PKP3, PMAIP1, RPL39L, RPS6KA1, SCCPDH, SGF29, SIRT3,
SNCA, STK10, TDRD3, TJP1, TRIM13, TRIM2, UTP25, ZC3H7B

Down-regulated or lower (36):
ADAM3A, ADCK2, AMDHD2, ANXA11, ATXN2L, AURKA, CHP2, CLN8, CLSTN1, CYP51A1, DCUN1D4, DRAM1, EIF4ENIF1, ETAA1, FGFR3, GABRR2, IARS2, IGFALS, KLK13, LRP10, MAPKAPK5, MEST, MPZL1, PKLR, PPWD1,
PRR5, RRP1B, SLC14A2, SLC37A4, SLC5A6, SNHG20, TAFAZZIN, USP6NL, WDTC1, XBP1, ZNF83

Set: CPC017 A549 24H-gr 127935 hydrochloride-10.0
